Organism: Homo sapiens
Source: CM4AI KOLF21J CRISPRi Gene Perturbation Atlas, Harmonizome

Up-regulated genes (243):
TEX9, GSTM5, CCN3, OLIG3, OR52P1, FZD1, ZNF177, C1orf146, LMAN1L, LRIT3, CIMIP7, CENPA, MAGED4, SPINK1, DPRX, ITGA10, OR10G3, ETV3L, MRPS35, FOLR1, AQP8, RPL15, SLCO1C1, LOC124906010, SLC6A20,
ZNF280C, TRIM34, TMEM190, ZNF784, TRIM7, CD80, ABCG5, ODAPH, TMIGD2, PRRX1, ALPK2, PAXBP1, ICAM3, CABP4, NAALAD2, FOXP3, RTN4RL1, MS4A18, PDE6C, POTEJ, C19orf44, MAGEC3, TCF24, TAL2, WSCD2,
LRRC15, C17orf113, OR10A6, MINAR2, ZNF575, TDRD10, MUSK, H4C7, MAB21L1, SIGLEC11, CEMP1, OR51F2, GNAZ, TNFRSF19, SRGAP1, MEOX1, ZFP41, ADAP1, KHDC3L, POTED, LOC124903233, MB, IFNE, RALGAPB, TAS2R3,
UBE3B, ELL, MYEOV, SDR9C7, CD74, PIK3R6, C8G, MAMDC4, PARN, CRYM, SLC30A2, WFDC12, AKTIP, TEKT2, ANGPTL7, TDRD9, BATF2, NR1I3, THTPA, ZBED3, SPDYE4, SMIM40, TUBB1, MYADML2, CAAP1,
PRSS55, GSN, PSD2, RWDD1, SPMAP1, EDN3, OPTC, HELT, SLC38A3, SIGLEC1, MED16, BORCS5, C1orf162, SHCBP1L, DDR1, QRFPR, CCDC27, PDZD2, P2RY8, SYNDIG1L, PCDHGB5, GGT5, NKX2-5, TAS2R10, MIF,
CRYGA, EXTL1, PRR33, SIX6, CTNNA2, OPALIN, TPSD1, HSPB2, FGD2, SLC9A3, SQOR, SYT5, CNGB1, PCDHGA3, TUBB8, KCNF1, GDPD3, IGSF10, PRSS36, PES1, LIPJ, EMP1, STEAP1, GALNTL5, PAPOLB,
CLDN9, WNT3, MYBPC1, GFRAL, SERPINB5, LATS2, FRRS1, DNASE2B, ARID4B, SLC10A6, OAS2, KLK11, PLCL2, RLBP1, MAP2K5, OVOL3, DHRS9, TRIM15, OR2L5, TBX18, CHRND, SBK3, WFDC9, NYX, SPRR2F,
ZNF541, CFD, RSPH4A, SLC26A1, MNX1, KCNS3, MRPL15, UPK3B, SLC25A45, LPAR6, ALDH3A1, RGPD3, DDX43, UQCRHL, IPMK, SKI, GSTT4, ABCA10, HPGDS, DDI1, SLC22A10, GPATCH1, PNMA5, GSTO1, VWA3B,
TNIP3, C3orf70, TMEM86B, SPAG8, KLK7, ISLR2, CXCR2, ATG7, OOSP1, CCL25, PLAAT4, CEACAM16, ASGR2, ZNF471, GSTA1, CAPN14, VWA7, RARRES2, ADGRG7, HSPA13, GNRHR, IL23R, ROBO4, MUC13, CYP2D6,
ZBTB4, MTHFD1, MSMP, P2RX2, RGS11, ADTRP, GGN, FAM209B, GCC1, GATA2, DNAAF1, HAMP, PSD4, CXCR4, SPDYE2B, NDUFV3, HAL, TMEM95

Silenced gene: MPV17L2
